Organism: Homo sapiens
Source: Harmonizome dataset CM4AI KOLF21J CRISPRi Gene Perturbation Atlas
Set type: gene perturbation
Association: gene-gene perturbation associations by differential expression of gene A following perturbation of gene B
Measurement: gene expression by RNA-seq

Increased expression (222):
SLC6A2 PDZD9 CCL5 DSG3 SIGLEC9 NFAM1 OLFM4 RSPO1 GRIA2 OR10A3 NRAP SSTR1 SACK1A GPR52 OR51G2 GNLY PDIA2 UGT1A1 PON1 HGD GYPB NUGGC MYOM3 DHRS9 ANXA2R
ANKRD30A ASCL3 MYOZ2 IL37 PPP1R3G PSMA8 RNASE6 PRR29 ITIH6 CXCL2 ADAMTSL5 PCDH8 PDYN ANKK1 LGI1 MPL PRDM12 THEM5 CPNE8-AS1 ARX GBP3 CLDN16 ALX4 ELOVL3 SPATA31C1
NEURL3 TMEM40 ERVW-1 TBXT CALHM5 GNG5B SERTM2 LY6L EZHIP PEAK3 CFAP157 JAML AJM1 SAG BDKRB1 DOK2 KLHL38 OASL ACTL8 DNAI2 SYCP2 KLHL34 TMPRSS11D HTR6 REG4
NXPE1 CD79A LY6K IMPG1 PTH SBSN FOXI2 TLR4 ZIC4 OR2AT4 FGF21 GML EDN3 SIAH3 SPEGNB FAM135B LRRC46 MAGEA2B SAMD5 LY96 KRT3 PCDHGB4 RGCC HELT ETNPPL
SLC32A1 DRD2 SLC52A1 CPA2 IL36R APELA POU2AF1 DPRX FIBIN TBXA2R FGR NGB PIP GOLGA8K OR52N4 TMIGD2 ACKR2 KLK11 CARD6 POU3F2 OR11G2 ITPKA TRPM8 ILF3 OR4D10
KCNA2 GDPD4 DMRT1 PENK PAG1 PRSS57 UBXN10 HBE1 BPIFA3 ALDH3A1 PTCRA IRGM REM2 TMEM204 LSM1 ACTN3 NUDT16 DHTKD1 SIX4 ACADSB LHFPL5 ZNF624 CD163L1 EFHC1 UBXN6
RGPD2 CDC42EP3 RNF144B IFIH1 TMEM62 INSYN2A MLPH SRP72 TMEM98 INPP1 FBXO25 MYBPHL ST7 SLC6A12 ARL17B ZFP82 MRM3 CKS1B CBX7 POLR3A MACF1 RPN1 RASA4 INSL6 ZNF385C
CERS3 SEPTIN11 C6orf118 EGFL6 DLK2 MASP1 RUVBL1 FAM162B TMEM223 LMNB1 BLCAP APH1B ZNF569 MTPAP AKT1S1 ITM2B SCRG1 FRMD1 ZNF709 WTAP ANKEF1 NCKIPSD TIPE3 KIFC2 MRFAP1
INO80E TMEM101 WNT3 GPR107 FOXN3 SPG21 BACH2 TTYH1 HSPA1A NMT2 MAPRE2 DPAGT1 PRX GDPD5 C8orf34 HEATR3 THSD4 SNX10 DHX58 SORCS3 CNKSR1 RNF217

Decreased expression (123):
- PRB3 (proline rich protein BstNI subfamily 3)
- NPIPA6 (nuclear pore complex interacting protein family, member A6)
- RASD1 (ras related dexamethasone induced 1)
- LEP (leptin)
- TYRO3 (TYRO3 protein tyrosine kinase)
- OPN1SW (opsin 1, short wave sensitive)
- GALNT9 (polypeptide N-acetylgalactosaminyltransferase 9)
- ALDH5A1 (aldehyde dehydrogenase 5 family member A1)
- PPP1R3C (protein phosphatase 1 regulatory subunit 3C)
- APOBEC4 (apolipoprotein B mRNA editing enzyme catalytic polypeptide like 4)
- BTNL8 (butyrophilin like 8)
- KCNS1 (potassium voltage-gated channel modifier subfamily S member 1)
- PTGER2 (prostaglandin E receptor 2)
- SLC2A2 (solute carrier family 2 member 2)
- ANKRD42-DT (ANKRD42 divergent transcript)
- CTF1 (cardiotrophin 1)
- CPM (carboxypeptidase M)
- MAP1LC3C (microtubule associated protein 1 light chain 3 gamma)
- FAM216B (family with sequence similarity 216 member B)
- TSKS (testis specific serine kinase substrate)
- FXYD3 (FXYD domain containing ion transport regulator 3)
- GHRH (growth hormone releasing hormone)
- ANGPTL6 (angiopoietin like 6)
- GYS2 (glycogen synthase 2)
- B3GALT2 (beta-1,3-galactosyltransferase 2)
- SPINK9 (serine peptidase inhibitor Kazal type 9)
- MYOCOS (myocilin opposite strand)
- TRIM7 (tripartite motif containing 7)
- EMP1 (epithelial membrane protein 1)
- UGT2B7 (UDP glucuronosyltransferase family 2 member B7)
- SPAAR (small regulatory polypeptide of amino acid response)
- FAIM2 (Fas apoptotic inhibitory molecule 2)
- KLHDC1 (kelch domain containing 1)
- SH2D4B (SH2 domain containing 4B)
- HSD17B7 (hydroxysteroid 17-beta dehydrogenase 7)
- RGS12 (regulator of G protein signaling 12)
- HDAC3 (histone deacetylase 3)
- H2AC4 (H2A clustered histone 4)
- GRPEL1 (GrpE like 1, mitochondrial)
- NSMCE3 (NSE3 component of SMC5/6 complex)
- ANAPC2 (anaphase promoting complex subunit 2)
- HDAC10 (histone deacetylase 10)
- MAP3K6 (mitogen-activated protein kinase kinase kinase 6)
- ORC4 (origin recognition complex subunit 4)
- EMC2 (ER membrane protein complex subunit 2)
- ZNF415 (zinc finger protein 415)
- SYBU (syntabulin)
- IGSF6 (immunoglobulin superfamily member 6)
- NTNG1 (netrin G1)
- FRRS1L (ferric chelate reductase 1 like)
- NBDY (negative regulator of P-body association)
- CCDC82 (coiled-coil domain containing 82)
- WDFY3 (WD repeat and FYVE domain containing 3)
- DEXI (Dexi homolog)
- MLF2 (myeloid leukemia factor 2)
- PPCS (phosphopantothenoylcysteine synthetase)
- NUDT13 (nudix hydrolase 13)
- ECT2L (epithelial cell transforming 2 like)
- TMEM182 (transmembrane protein 182)
- ELAVL2 (ELAV like RNA binding protein 2)
- PIK3CB (phosphatidylinositol-4,5-bisphosphate 3-kinase catalytic subunit beta)
- MRPL22 (mitochondrial ribosomal protein L22)
- CACNG7 (calcium voltage-gated channel auxiliary subunit gamma 7)
- RRH (retinal pigment epithelium-derived rhodopsin homolog)
- PLEKHD1 (pleckstrin homology and coiled-coil domain containing D1)
- SLC16A3 (solute carrier family 16 member 3)
- INHA (inhibin subunit alpha)
- ARHGAP12 (Rho GTPase activating protein 12)
- ANKDD1B (ankyrin repeat and death domain containing 1B)
- ZDHHC17 (zDHHC palmitoyltransferase 17)
- TGFBI (transforming growth factor beta induced)
- TRPV3 (transient receptor potential cation channel subfamily V member 3)
- CER1 (cerberus 1, DAN family BMP antagonist)
- LRRTM1 (leucine rich repeat transmembrane neuronal 1)
- CCDC183 (coiled-coil domain containing 183)
- SNPH (syntaphilin)
- GABRA2 (gamma-aminobutyric acid type A receptor subunit alpha2)
- INTS1 (integrator complex subunit 1)
- F8 (coagulation factor VIII)
- SEC61G (SEC61 translocon subunit gamma)
- GIPR (gastric inhibitory polypeptide receptor)
- ENTPD6 (ectonucleoside triphosphate diphosphohydrolase 6)
- IL11RA (interleukin 11 receptor subunit alpha)
- C1QL3 (complement C1q like 3)
- TMEM88 (transmembrane protein 88)
- VWF (von Willebrand factor)
- ANXA7 (annexin A7)
- TGFB1I1 (transforming growth factor beta 1 induced transcript 1)
- CDT1 (chromatin licensing and DNA replication factor 1)
- ARHGEF3 (Rho guanine nucleotide exchange factor 3)
- CARS1 (cysteinyl-tRNA synthetase 1)
- CCDC86 (coiled-coil domain containing 86)
- FXN (frataxin)
- ARHGAP31 (Rho GTPase activating protein 31)
- TSPAN15 (tetraspanin 15)
- TJP3 (tight junction protein 3)
- ZNF214 (zinc finger protein 214)
- PXDNL (peroxidasin like)
- CHP1 (calcineurin like EF-hand protein 1)
- MGAT5 (alpha-1,6-mannosylglycoprotein 6-beta-N-acetylglucosaminyltransferase)
- MOG (myelin oligodendrocyte glycoprotein)
- WASHC4 (WASH complex subunit 4)
- ALK (ALK receptor tyrosine kinase)
- TRIM72 (tripartite motif containing 72)
- SMTNL1 (smoothelin like 1)
- CSPG5 (chondroitin sulfate proteoglycan 5)
- EIF3K (eukaryotic translation initiation factor 3 subunit K)
- MYOT (myotilin)
- BBS5 (Bardet-Biedl syndrome 5)
- PABPC1L2A (poly(A) binding protein cytoplasmic 1 like 2A)
- UBE2L3 (ubiquitin conjugating enzyme E2 L3)
- PROCA1 (protein interacting with cyclin A1)
- CNIH1 (cornichon family member 1)
- NFIC (nuclear factor I C)
- MEF2A (myocyte enhancer factor 2A)
- MAP1B (microtubule associated protein 1B)
- UNC13A (unc-13 homolog A)
- MSH3 (mutS homolog 3)
- ZNF253 (zinc finger protein 253)
- CDK5R1 (cyclin dependent kinase 5 regulatory subunit 1)
- CENPK (centromere protein K)
- ZNF844 (zinc finger protein 844)
- EMC8 (ER membrane protein complex subunit 8)

Gene list: RIN1
Ras and Rab interactor 1.  (NCBI Entrez Gene Database, 9610)
